Gene list: PVALB Interneuron Gene Module From Human Brain PMID20616000
Species: Mus musculus
Database: Enrichr library HDSigDB Mouse 2021
Study: PMID:20616000
Set type: gene signatures collected for Huntington's disease research
Resource: https://www.hdinhd.org/

Genes (146):
- Clgn (calmegin)
- Tln2 (talin 2)
- Sacs (sacsin)
- Lrrn3 (leucine rich repeat protein 3, neuronal)
- Ssx2ip (SSX family member 2 interacting protein)
- Ank1 (ankyrin 1, erythroid)
- Plekha6 (pleckstrin homology domain containing A6)
- Cds1 (CDP-diacylglycerol synthase 1)
- Kcnj3 (potassium inwardly-rectifying channel, subfamily J, member 3)
- Acsl3 (acyl-CoA synthetase long-chain family member 3)
- Prep (prolyl endopeptidase)
- Sybu (syntabulin (syntaxin-interacting))
- Phyh (phytanoyl-CoA hydroxylase)
- Opn3 (opsin 3)
- Fbxw7 (F-box and WD-40 domain protein 7)
- Septin6 (septin 6)
- Entpd4 (ectonucleoside triphosphate diphosphohydrolase 4)
- Ldb2 (LIM domain binding 2)
- Map9 (microtubule-associated protein 9)
- Lrrtm4 (leucine rich repeat transmembrane neuronal 4)
- Myt1l (myelin transcription factor 1-like)
- Itpr1 (inositol 1,4,5-trisphosphate receptor 1)
- Slc25a12 (solute carrier family 25 (mitochondrial carrier, Aralar), member 12)
- Zbtb11 (zinc finger and BTB domain containing 11)
- Asap2 (ArfGAP with SH3 domain, ankyrin repeat and PH domain 2)
- Pcp4 (Purkinje cell protein 4)
- Dennd1b (DENN domain containing 1B)
- Rit2 (Ras-like without CAAX 2)
- Nefl (neurofilament, light polypeptide)
- Ina (internexin neuronal intermediate filament protein, alpha)
- Nova1 (NOVA alternative splicing regulator 1)
- Marf1 (meiosis regulator and mRNA stability 1)
- Arl6ip5 (ADP-ribosylation factor-like 6 interacting protein 5)
- Rims3 (regulating synaptic membrane exocytosis 3)
- Lrrc49 (leucine rich repeat containing 49)
- Tbc1d30 (TBC1 domain family, member 30)
- Lztfl1 (leucine zipper transcription factor-like 1)
- Ankrd34c (ankyrin repeat domain 34C)
- Stambpl1 (STAM binding protein like 1)
- Elavl4 (ELAV like RNA binding protein 4)
- Irs1 (insulin receptor substrate 1)
- Rgs7 (regulator of G protein signaling 7)
- Cux2 (cut-like homeobox 2)
- Socs5 (suppressor of cytokine signaling 5)
- Myh10 (myosin, heavy polypeptide 10, non-muscle)
- Fgf9 (fibroblast growth factor 9)
- Plcb1 (phospholipase C, beta 1)
- Rnf6 (ring finger protein (C3H2C3 type) 6)
- Stat4 (signal transducer and activator of transcription 4)
- Nrep (neuronal regeneration related protein)
- Hivep2 (human immunodeficiency virus type I enhancer binding protein 2)
- Vamp1 (vesicle-associated membrane protein 1)
- Tiam2 (T cell lymphoma invasion and metastasis 2)
- Chn1 (chimerin 1)
- Cyb5r3 (cytochrome b5 reductase 3)
- Prps2 (phosphoribosyl pyrophosphate synthetase 2)
- Adam22 (a disintegrin and metallopeptidase domain 22)
- Pip5k1b (phosphatidylinositol-4-phosphate 5-kinase, type 1 beta)
- Cdkl2 (cyclin dependent kinase like 2)
- Vsnl1 (visinin-like 1)
- Aftph (aftiphilin)
- Dclk1 (doublecortin-like kinase 1)
- Plcb4 (phospholipase C, beta 4)
- Arhgap32 (Rho GTPase activating protein 32)
- Stxbp1 (syntaxin binding protein 1)
- Ngrn (neugrin, neurite outgrowth associated)
- Cdr2 (cerebellar degeneration-related 2)
- Tspyl1 (testis-specific protein, Y-encoded-like 1)
- Shroom2 (shroom family member 2)
- Bend5 (BEN domain containing 5)
- Chga (chromogranin A)
- Rgs6 (regulator of G-protein signaling 6)
- Tspan13 (tetraspanin 13)
- Sv2c (synaptic vesicle glycoprotein 2c)
- Tdp2 (tyrosyl-DNA phosphodiesterase 2)
- Scn1a (sodium channel, voltage-gated, type I, alpha)
- Cadps2 (Ca2+-dependent activator protein for secretion 2)
- Btbd8 (BTB domain containing 8)
- Rph3a (rabphilin 3A)
- Nefh (neurofilament, heavy polypeptide)
- Rcan2 (regulator of calcineurin 2)
- Trim37 (tripartite motif-containing 37)
- Mapk6 (mitogen-activated protein kinase 6)
- Esrrg (estrogen-related receptor gamma)
- Extl2 (exostosin-like glycosyltransferase 2)
- Mat2b (methionine adenosyltransferase 2 non-catalytic beta subunit methionine)
- Prc1 (protein regulator of cytokinesis 1)
- Prkar2b (protein kinase, cAMP dependent regulatory, type II beta)
- Myo5a (myosin VA)
- Sacm1l (SAC1 suppressor of actin mutations 1-like (yeast))
- Kcns1 (K+ voltage-gated channel, subfamily S, 1)
- Olfm1 (olfactomedin 1)
- Ipcef1 (interaction protein for cytohesin exchange factors 1)
- Ccni (cyclin I)
- Sntg1 (syntrophin, gamma 1)
- Pvalb (parvalbumin)
- Mtcl1 (microtubule crosslinking factor 1)
- Nuak1 (NUAK family, SNF1-like kinase, 1)
- Nefm (neurofilament, medium polypeptide)
- Tecpr2 (tectonin beta-propeller repeat containing 2)
- Camta1 (calmodulin binding transcription activator 1)
- Cited2 (Cbp/p300-interacting transactivator, with Glu/Asp-rich carboxy-terminal domain, 2)
- Homer1 (homer scaffolding protein 1)
- Susd5 (sushi domain containing 5)
- Reep5 (receptor accessory protein 5)
- Slc12a5 (solute carrier family 12, member 5)
- Pik3cb (phosphatidylinositol-4,5-bisphosphate 3-kinase catalytic subunit beta)
- Gulp1 (GULP, engulfment adaptor PTB domain containing 1)
- Pak5 (p21 (RAC1) activated kinase 5)
- Akt3 (Akt serine/threonine kinase 3)
- Peg3 (paternally expressed 3)
- Ireb2 (iron responsive element binding protein 2)
- Igsf3 (immunoglobulin superfamily, member 3)
- Dpp8 (dipeptidylpeptidase 8)
- Cdh13 (cadherin 13)
- Stau2 (staufen double-stranded RNA binding protein 2)
- Adcy1 (adenylate cyclase 1)
- Gcc2 (GRIP and coiled-coil domain containing 2)
- Cdh18 (cadherin 18)
- Tmem268 (transmembrane protein 268)
- Dlgap2 (DLG associated protein 2)
- Ppargc1a (peroxisome proliferative activated receptor, gamma, coactivator 1 alpha)
- Atrnl1 (attractin like 1)
- Bbs7 (Bardet-Biedl syndrome 7)
- Satb1 (special AT-rich sequence binding protein 1)
- Ranbp6 (RAN binding protein 6)
- Mpp1 (membrane protein, palmitoylated)
- Hlf (HLF transcription factor, PAR bZIP family)
- Fgf14 (fibroblast growth factor 14)
- Pcsk1 (proprotein convertase subtilisin/kexin type 1)
- Smyd2 (SET and MYND domain containing 2)
- Ift57 (intraflagellar transport 57)
- Ttbk2 (tau tubulin kinase 2)
- Ndufa6 (NADH:ubiquinone oxidoreductase subunit A6)
- Ptprt (protein tyrosine phosphatase receptor type T)
- Camsap2 (calmodulin regulated spectrin-associated protein family, member 2)
- Fbxo28 (F-box protein 28)
- R3hdm1 (R3H domain containing 1)
- Slc17a6 (solute carrier family 17 (sodium-dependent inorganic phosphate cotransporter), member 6)
- Efr3a (EFR3 homolog A)
- Gpd1l (glycerol-3-phosphate dehydrogenase 1-like)
- Ralyl (RALY RNA binding protein-like)
- Fbxl2 (F-box and leucine-rich repeat protein 2)
- Camk2g (calcium/calmodulin-dependent protein kinase II gamma)
- Adgrl2 (adhesion G protein-coupled receptor L2)
- G6pc3 (glucose 6 phosphatase, catalytic, 3)
